Set: AE-39-DG66_1uM (part 2 of 2)
Species: Homo sapiens
Database: Harmonizome dataset NIBR DRUG-seq U2OS MoA Box Gene Expression Profiles
Description: Dose=1uM, (E)-3-[4-[[2-(5-fluoro-1H-indol-3-yl)ethylamino]methyl]phenyl]-N-hydroxyprop-2-enamide, Histone Deacetylase (HDAC) Inhibitors targeting HDAC9, HDAC5, HDAC7, HDAC8, HDAC11, HDAC10 (Novartis, 11035592)
Link: https://pubchem.ncbi.nlm.nih.gov/compound/11035592
Set type: drug perturbation
Association: gene-drug perturbation associations by differential expression of gene following drug perturbation
Measurement: gene expression by RNA-seq

Decreased expression, continued:
SCHIP1, PYCR1, PAPSS2, MCM7, IRF2BP2, MAPK1IP1L, SERF1A, TNS1, TGM2, ZNF655, SP100, PHPT1, SMC5, ANXA3, NFIB, GLS2, VAMP8, SLC12A7, PRC1, STRA6, RUNX2, EIF2AK2, TBC1D1, CZIB, RHEB,
KCNH8, IFNGR2, USP13, PPP4R1, TM4SF1, MRFAP1, PPP1R13L, GPATCH4, REEP3, SRMS, FADD, ESPL1, MAP3K20, SRSF3, YAP1, COL4A2, ZNF428, NR2F2, PGRMC2, CKAP5, NCAPD2, DNAJC9, MTLN, OCIAD2, MORF4L1,
EPC1, ATL3, PBK, TLNRD1, C1orf216, STRN4, NUF2, PLK2, MRPS18B, TGM1, GABPB1, DCTD, VDAC1, ECH1, XPO1, DUT, ARLN, PARD3, TEAD2, BUB1B, LRP10, ANP32A, PCBD2, EID1, CCT3,
URI1, RAB8A, LMNB1, VPS72, ATRAID, MAD2L1, CXCL14, MAPK12, ATP5PB, EMP3, RBM10, ADAM19, MCCC2, RNASE3, LTBP3, PTPN21, OXCT1, TMEM109, TPX2, COX20, SHCBP1, MARCKSL1, PSMB6, XBP1, RBPMS2,
APOBEC3C, PFKL, CDCA8, HRCT1, BCAT1, GAS6, PSMD8, LAPTM4B, MMP2, MAGEA3, PSMA1, ERBB2, CALD1, PLS3, ARHGEF39, PTPRA, CLNS1A, EEF1A1, KRT7, GTF3A, GLI2, EPDR1, UXT, DMAC2, EPB41L3,
MFAP5, LAMA5, ACAA2, INTS9, ZNF32, MED24, MMP14, GABARAP, NUDT15, SND1, MAGEA4, VSTM1, TIMM13, TPM2, KTN1, WNT6, NDUFB2, ZC3H7B, SHC1, NASP, SALL2, PPIC, NELFCD, CPNE2, MAP3K7CL,
XRCC5, LSM4, TSEN15, HNRNPA3, CAPNS1, MUS81, AMOTL1, AP2B1, SIPA1L1, SNX7, TRPC4AP, CCNI, ANO2, LTBR, AOX1, BLOC1S6, PRDX3, HJURP, FRMD5, PDCD2, EWSR1, TBC1D5, MYD88, HENMT1, SLC43A3,
PLEKHO1, MTMR2, CDC42, OLFML3, MCM6, ANTXR1, DTX3, DHRS4L2, KIF2A, NDUFA10, PTRHD1, TMA7, TSPAN6, WDR18, DHRS11, TACR1, SMAD3, C1QTNF2, PLXNB2, DCTN2, ADAR, UBE2L3, MTHFD2L, MYBL2, ANAPC7,
TIMELESS, NIPSNAP2, CCNB1, PLK1, ENO1, HNRNPA0, ABHD4, PRAME, PNMA6A, EEF1A2, TCF7L1, AJUBA, SRSF5, TCF12, ATP5MF, FBXO7, UBE2E1, OIP5, LRRC42, MED6, ALDH9A1, STARD8, PCCB, MRPL33, ST6GALNAC5,
EIF2S2, COL4A1, MCRS1, LZIC, SLC61A1, PRNP, ECHDC1, CYTL1, FIBCD1, ARF5, MXD3, EPB41L2, NADK, VPS35L, MAP4, TCF25, ELOVL6, LYRM4, CMTM7, CENPA, RNF144A, RIN3, PPIL1, TOR3A, CTDSP1,
TOP2B, GNG5, RNASE12, CASP4, DNPEP, SELENON, MRPS21, HTATIP2, TAFA5, CHST14, SRSF1, SRP9, GNL3L, ID1, DPYSL3, MKI67, CD70, KCNK1, ZNF185, DIS3L, ADCY8, SFPQ, TBL1XR1, PHF5A, RNF115,
PTGES3, ARHGEF17, APOL1, CISD2, ARF3, PPP4C, ATP5MC1, JDP2, SEM1, LARP1, PRR11, GPX1, ARPC5, C1orf122, AHNAK2, NCOR2, MATR3, AP1S1, PARP2, USP24, DNAJC11, ZWINT, HSPA8, NBAS, MED28,
CRMP1, MYCBP2, SUV39H1, TMPRSS4, ANAPC15, RPN1, CNPY3, ZBED1, HNRNPR, WBP11, UBE2D3, SMCO4, SYTL3, TMEM268, NPRL3, EDIL3, ARL8A, PLAC9, WDR6, TAPBP, TNNT1, KLHL42, MED16, SKA2, DLGAP5,
TMBIM1, UBE2Z, CCNA2, ACOD1, ZNF219, EIF2AK4, LMNB2, PRMT6, IFRD2, HACD3, FLII, SLC25A13, WNK1, TRIM5, POTEF, LMAN2, CANX, SPACA6, TMED1, NF2, DYNLT1, TMEM223, FECH, POGK, UBE2Q2,
LYRM1, SH3GLB1, ARPP19, DKC1, MRPS14, FZD2, PMEPA1, CREB3L1, EMB, MRPL48, WFDC3, GNPAT, CHCHD1, PDGFA, DCBLD1, DLG5, HNRNPU, TRO, TM9SF4, GPC4, SENP6, LIF, MGAT5B, RPP25L, RBMX,
CMPK1, TOR1A, GPC6, CYBRD1, PLPP4, CTDNEP1, IKBIP, WDR77, HTR1D, TENM3, KCMF1, AKR1B1, ASPM, HOXC11, ARHGEF10L, PARVB, OGFRL1, PRKD3, NPPB, RARRES2, PPM1M, NUDT8, ELAVL1, TAX1BP3, TMED9,
MUC12, MYH9, UNG, TOPBP1, BCAR1, C12orf75, CTBP2, NEDD4, SLC25A26, TBC1D9B, LDLRAD4, PRELID1, RNF5, POLA2, KIRREL1, ADAM9, TNPO1, SVIP, PHGDH, RASL10B, TMX2, KNSTRN, HIRIP3, EIF2B5, MSL1,
CCT2, TRIP12, CHURC1-FNTB, SNRPE, KIF20A, WNT11, U2AF2, NIPSNAP3A, IMMT, MANBAL, UFC1, EBPL, ANO6, COMMD1, RAB43, PPP2R1A, JADE2, HNRNPF, PTPRF, WWC2, LIMK2, SNX24, TMEM243, ZFP36L1, AIFM2,
P3H3, KRT8, PSRC1, RBFOX2, FKBP3, CAPRIN1, PRPS2, TMEM200C, MTPN, SPECC1L, POLE4, MB21D2, STAT6, MRPL49, PSMD14, ZDHHC2, STMP1, HCFC1, PXDN, PIDD1, DNAJC5, DHRSX, APOLD1, PTPN18, DELE1,
SOAT2, LINC02762, GSTK1, SMIM44, PHETA2, TSR2, NMU, PSMB2, SRP72, TMPO, USP25, PHF10, TSPAN4, DCTN6, KIFC3, UBE2J1, UQCR10, ALCAM, CDC123, SDHAF2, CAVIN1, RFTN1, RAB27A, NDUFS2, ERCC6L2,
ZMIZ1, TARBP2, LDHB, PAICS, TLR4, SCCPDH, FOXS1, KLHL5, SNUPN, RNF135, DENR, SFMBT1, SYCE1L, BACE2, ORC6, SHISA9, AKT2, NFKB1, DERA, NOP10, ORAI2, C6orf15, SH3BGRL, SERPING1, ANXA7,
CENPL, TMED10, INPP4B, TIAL1, PDAP1, LSM5, DTD1, HLA-C, LASP1, WSB2, MGLL, CBX1, ANKRD11, TEAD3, TMEM97, ARPC2, HOXC6, FXYD5, TP53, PPIA, PKN2, ANP32E, ANAPC13, TAF9, BORCS7,
EDN1, BEX2, FLRT2, CCT6A, COPA, DYNLL1, MGME1, STK25, STEAP3, DUS2, SGO1, RCOR3, TNRC18, TXNDC12, PRRC2B, WDR76, DCBLD2, CD99, UBE2R2, CLTC, VAMP5, EPC2, TOE1, DOCK2, NOB1,
CUEDC2, CORO2A, RHOA, PSPH, CRTC3, F12, ADNP, CMSS1, CFAP58, MPDU1, QTRT1, WNT5B, ADAMTS12, PRMT2, CAPN15, CPNE1, WIPF1, SLC7A11, APOBEC3B, MBD5, IPO4, PRKRA, NDUFS6, MGST1, TUBGCP3,
CDK14, GNG12, HUNK, KIF5B, TIMM9, RAD23A, DERL2, RBMS3, HMX2, PRRX2, PLXNB1, ADD1, USP47, RACGAP1, GLI3, ITPRIPL2, ARMCX2, CDK5RAP2, MBNL1, RPLP0, SLC6A9, TCEAL2, PPP1R11, DMKN, HSPE1,
YWHAZ, PKIG, GINS1, CCDC43, HBP1, ORC3, ARFGAP3, PDLIM4, PSMA4, RBBP4, PRAF2, PLAU, DNMT1, C5orf46, UBE2V1, CDKN1B, BOK, PROSER2, FUZ, NUP188, CENPV, CBX5, LRP12, PKIB, DPEP3,
SYNCRIP, LRR1, CLPP, HEXA, ATP5F1E, LRRC57, HMGB3, IGFBP5, HSPBP1, INCENP, RBBP8, TRAPPC10, CTNND1, TCEAL8, GSTM4, ST20-MTHFS, MXRA8, SMPDL3B, CPSF7, RAB31, ACBD6, TNPO2, TMEM126B, ZPR1, MRGBP,
NDN, ZNF771, ZNF668, ATG10, TK2, ANLN, FAM120A, TRIAP1, CISD3, RNPEPL1, SMC4, CERS2, PNMA2, PSMG2, OSBPL9, PRIM1, USF2, GPRASP2, PRDM11, CLTA, TMEM106B, AHSA1, SNRPA, SLC25A3, SLC39A10,
PPIH, PCIF1, PRKAR1A, SETD7, MED10, ROBO3, TMEM138, CRLS1, ABLIM1, LOX, SHOC1, PSPC1, EXOSC8, SRSF9, FANCD2, DIPK1B, ARFGEF2, ADORA2B, KIF18B, ZMYM3, ARFGAP2, INHBA, MANEAL, CHST3, TGFBR2,
UBA5, ILDR2, VAPA, MSL3, PCOLCE, TAGLN2, KIF3C, CFLAR, COPS5, IGF2BP2, RPN2, ZNF749, CDCA4, DPH5, CCDC12, RWDD2B, RNF8, TAF11, MAF1, WEE1, TAF1D, LRRN1, RPS23, CLCF1, ZFHX4,
FKBP4, SRSF7, CPSF2, DARS2, PDIA3, RAD23B, RCCD1, METTL9, TREX1, NPC2, ZNF395, PSMC3, LSM14A, OSBPL10, DYNLRB1, ANXA6, MAGEA12, BAZ1B, PYM1, RPTOR, USP21, NIPSNAP1, ELFN2, GAREM2, NEIL3,
INKA2, MRPL30, COMMD3-BMI1, VGLL4, RAD21, PHLDB2, HMMR, UBXN2A, SP3, SRSF8, COA4, TENM2, TWIST2, AP3M1, TLK2, EDARADD, MRPL20, EMC1, PCK2, LIMCH1, MZT1, PRKD1, CDC42EP3, RAB3GAP1, TRIM47,
CHD1L, SEPTIN9, ALDH18A1, NTM, SF3A3, GALNT17, PATL1, NUDT2, HNRNPM, C19orf33, RUSC1, HPS4, ISCU, CCT4, PDXK, FNTA, MAGEA6, SSC4D, GP6, ZFR, NR2C2, POLE3, HNMT, THOC7, PIGT,
GYG1, WLS, MESD, BAIAP2L1, MRAS, STAU2, PARP14, NDUFAB1, SPNS1, TMEM94, PATZ1, DNAJC15, TNIP1, MRPL14, LSM6, SSH1, ZFYVE21, PON2, ADAMTS6, COPRS, QKI, FAAP24, CCDC167, BMP1, NME6,
PTPRG, RBM39, BMPR2, GAR1, MAP4K4, NDUFA9, WDR1, ATP6V0E1, FAT1, DUSP3, MTFP1, RUVBL1, ATP11A, TMEM230, IDH3B, RBMS2, GPR176, HOXB7, MRC2, PRKDC, SSH2, EPS8L2, PDPN, C11orf58, GPR87,
RHOBTB1, TIMM21, DAB2, BMP5, NUAK1, AKT3, USP1, OLA1, HDAC2, BZW2, BANF1, PTPN14, NDUFS4, TRIP13, SIVA1, DHX15, MCC, WNT5A, SLC25A37, CUL7, GBE1, ZBTB47, SNRPA1, PPID, ITM2C,
KIF13A, HR, RASGRF1, IL7R, BCL11A, TIA1, CCDC97, CCAR1, SNRPN, RAVER2, SLC6A16, FBXO22, ZNF358, IL31RA, CNPY4, SMYD5, FANCG, ZFHX3, MCUB, FGF13, MTG1, DTX3L, ZBED3, FIGN, APBB1,
PGAM5, ACSF3, CAND1, AP2M1, MICAL2, MTUS1, FAM20C, CKAP2L, DDOST, TFCP2, ATF7IP, FAM149B1, FES, PAGE2, ZNF609, CTF1, PABPC1, NCKAP1, SENP3, RBM12, CNOT1, MRPS11, OCIAD1, RAI14, MYRF,
HINT3, RAD51, ERBIN, KAT5, PYURF, USO1, CCL26, MBOAT2, SYNJ2BP-COX16, RUNX1, IDS, HMGN3, PITX1, COQ9, TIMM23, AK4, ABCD4, CDK1, CENPH, DDX19A, PRSS2, TANK, GNAI1, TCF7L2, CFL2,
FNDC3B, HNRNPDL, NINJ1, ADCY7, DNAJC25-GNG10, CIZ1, EHD2, GTF2IRD2B, ASXL1, HOXB3, PCBP2, TUSC3, MAGEC1, TGFBRAP1, RBM8A, SDHC, NME3, EFEMP1, MAGEA11, TMEM126A, EXOSC6, POMZP3, ZNF704, TP53I11, UBE2V2,
HERC4, FARS2, LRRFIP2, SMURF2, PLAGL1, RIMKLB, GMPR2, LITAF, MPV17, LMO4, TFDP2, ACTR1A, FN1, RIOX2, MRPL3, MAPRE1, TMEM167A, P4HA2, VCP, EID2, ORAI3, TRIM6-TRIM34, FAM120C, COA6, SF3A1,
SRPX2, GSTO1, SEMA4C, INPPL1, BCL2L1, ZNF467, RPS6KA3, SUSD1, TRAF3IP2, PGK1, HMGCL, SRSF4, URM1, ZNF689, RCC2, UBASH3B, CRABP2, C1orf174, PHF21A, EIF4B, CMTM8, TMEM254, GSTZ1, ZKSCAN2, ZYX,
LY6K, CHORDC1, TOMM5, KPNA2, CCDC25, ATIC, PGAM4, COX16, JRK, GNPDA2, PRICKLE1, SLC25A24, SSR2, MYEOV, ZNF503, EIF5AL1, CREB1, TMEM106C, KDELR1, MYL2, SDF4, LRRN2, NRIP1, SLC29A1, HEBP2,
CENPN, RPL39L, XRN2, ZCCHC10, SLC2A4RG, CWC27, TLK1, KIAA0232, VPS52, DNAJC2, FOSL1, CAPZB, TRAF3, ZFPL1, SORBS3, STARD13, LRFN4, GNB5, ADGRA3, TBCD, BLMH, GJD3, FGF21, LAMTOR1, EMP1,
CCNY, SNRPG, BIRC7, PPME1, NEK7, SLC39A13, REXO2, KAT8, BCCIP, FUS, MRM1, RBMS1, MDM2, INTS14, PDE7A, MORF4L2, RING1, POLR1A, DAAM2, DBF4, TXN2, DIAPH3, HACL2, B4GALT2, JADE3,
NUP155, SNX3, CDC50A, CIRBP, HAUS4, CRLF3, MYDGF, CLCC1, SDK1, DENND4B, USP39, GALNT14, POLR3E, ARHGAP31, DDTL, SNW1, LANCL2, CSK, CASKIN2, TACO1, AIDA, ESD, QTGAL, KIAA1671, CHMP4C,
SRF, TMEM147, SPC24, DNAJA1, OSTC, NEXN, ZDHHC4, CDCA7, RBM5, CDH13, G3BP2, TNIP2, ZFP64, FXN, PTGES2, MEX3C, CSTF2, SEC23A, PXDC1, UBAP2L, CDC16, VPS4A, RCC1, PAFAH1B1, DENND5A,
RBMX2, PTGFRN, INPP5D, SMARCD1, MGST2, WTIP, SPTB, ING4, DPF2, IPO5, GNG11, ESYT1, GLIPR2, NOL3, RRAS2, CLSPN, ZMYM4, SACK1H, ABCB7, ABCC3, PDGFRB, SLC2A1, RXRA, COPZ2, UBE3C,
TRNAU1AP, PLPP2, PIANP, PCNX4, NOL12, SRP14, OTUB1, SMAD2, SAFB, NUP42, SPEG, ABCC4, PSMC4, ARMC6, FOXJ2, PLEKHA2, IARS2, SPC25, CTNNA1, ZHX1, SMAP1, SREK1, AGO2, DESI2, PCNP,
KIAA1217, RAB14, LEPROT, TRA2A, CNBP, GPNMB, PSMD7, TNNC1, DHDDS, GPR39, MZT2A, FAM156B, KLHDC3, SYNGR1, NRG1, TFG, HOXA10, SSU72, RAB1B, YY1, TMPRSS5, SLC35A4, ZHX2, MAGEA1, KHDRBS1,
MTMR11, RFK, SPCS2, DAZAP1, ABHD14B, CERCAM, HACD1, CMAS, NOL4L, KIF23, PRRC2C, ACO1, INO80C, SUMO4, AVEN, RCAN2, TKFC, POLR2D, RBM48, OPA3, FBLIM1, VPS54, SAMD4A, NDUFA1, VPS28,
ZNF33A, TMEM258, TTC31, CTSZ, ZMAT2, MN1, BCLAF1, PTOV1, PRIMPOL, LZTS2, AP5M1, CKAP2, NHP2, BRCC3, FKBP8, VPS36, UNKL, COMTD1, FAM20B, TRIM28, MYO1E, NRP1, RSF1, KATNAL1, PLAA,
COA7, SMAD5, C5orf22, NRSN2, AGAP3, UBA3, ANKRD44, NUDCD1, GSG1, LIMD2, EXOSC2, STAMBPL1, RCHY1, NTPCR, NCK2, GGH, GPN1, COX7A2, ZMYND8, TADA1, STAB1, SOS2, SGSM2, PPP2CB, DISC1,
CACNB3, PARP9, PIAS3, ASIC1, CREBBP, PLCXD1, MAPKAPK5, HMGN4, TMX3, MEA1, TPD52L1, TRAM1, TAPT1, ACCS, PLEKHG3, HOXC9, TNFRSF14, HMBOX1, KXD1, CD109, CAMK2D, SLC35F2, PITPNM2, AFG3L2, HNRNPA1,
MTREX, KIF15, IMMP2L, PIGC, EIF3A, PIGBOS1, HDHD2, ZBTB38, C1QTNF6, COQ6, CUX1, XPC, CIAPIN1, SH3KBP1, ZNF280D, DNAJA4, RAB33B, CPA5, DEPDC1B, TMEM250, WDFY3, MOB1A, TRA2B, NPM3, TMEM11,
NETO1, ERAL1, PUS7, SOX12, POMGNT1, ADGRB2, MDFI, KMT2E, CHMP2B, FKBP1A, SNAPC5, ALYREF, CCL3L1, XYLB, THUMPD2, FAAP20, FURIN, EXOSC7, ANXA4, KLC4, SDHD, PAQR8, ABCA13, TUB, COPS6,
RERG, SERBP1, RRM2B, LHPP, TCERG1, TUBA3C, CPSF4, MRPL12, NAP1L4, CDH24, CENPX, WDR90, NLRX1, HYLS1, RABL3, TBCK, DLAT, CENPE, DYNC1LI1, NIPA1, APP, LRRC37B, NFIX, FBXO9, PAGE2B,
ACTL6A, SFXN1, SELENOF, PUS1, CSTF1, PLOD3, RBBP7, MRPL15, CYB5A, DNAJB12, PRKCI, LPCAT4, TOR2A, MVP, GEMIN4, AZIN2, NTAN1, TSC22D3, SLC9D1, S100A3, NUCB2, TRIM38, RAB9A, PPP1R3E, CCDC86,
PRKAR1B, PTBP1, PARK7, CHIC1, KIF2C, MYO19, C8orf33, VEGFB, PPT1, NUBP2, HUWE1, NSMAF, PSMC5, PGM5, CTDSPL2, RPL7L1, FOXP1, SNCG, NT5C2, ZNF706, TMEM18, INTS7, DDX6, FARP1, RPP40,
CBY1, BUB3, CENPO, DEDD, KCNK6, MAZ, THBS1, TMSB15B, RDX, ARHGEF11, ARHGEF19, HNRNPH2, EI24, ANAPC1, TSSC4, NEMP2, FBLN1, RTCA, MLH3, POLR1B, PKP3, ATP5MC2, VANGL1, GTSE1, EGFL8,
ANKLE2, GNG4, DPP3, SEPTIN7, BTBD10, ZNF783, MAGED4, WBP1L, POLR3C, LAMTOR5, HLA-B, TRNT1, THOP1, ATG3, PSTPIP2, ALDH16A1, PDCD7, KRT33B, TTC23, NUTF2, ARL6IP5, DTNA, CDA, CFAP97, EIPR1,
COL12A1, MRTO4, ST3GAL2, MED22, SOCS6, CARD11, SC5D, ATAD5, MDFIC, DHX36, NCOA5, WARS2, PLCE1, SARDH, TAOK1, SH3BP2, PTPN9, MLLT11, BRF2, ATP11B, SATB2, DAZAP2, RIN2, DAXX, NR3C1,
UBE3A, ISY1-RAB43, SMARCA4, ANKRD52, ITGB3BP, PARP12, SVBP, ZNF618, PKP4, KAT7, RTL8B, UBE2Q1, KCNIP3, ZNF662, NRAS, RAPGEF1, UGDH, SARS2, HEBP1, CCT7, DCAF6, PPCS, WRNIP1, PPP1CC, IFI16,
PRTFDC1, SIX5, DGKA, RTL8A, SMARCAD1, MCM4, RFXANK, PCDHB16, ZFYVE26, SPTBN1, SYPL1, MPP7, DOCK7, PID1, PHLDA1, PTPMT1, PPA1, CLN6, BIN1, AXIN2, MAGOHB, PECR, PHF23, ABCF2, AEN,
MFAP3L, CNIH4, AEBP2, ACOT9, ASPSCR1, TSHZ3, PLSCR3, YME1L1, DCAF12L1, PHB2, AADAT, BNIP3L, PPIF, HERC6, NDUFS5, DCP1B, C8orf58, BEST1, BTBD7, LLGL1, RECQL, SMIM7, CUTA, HACD2, G3BP1,
CEBPG, ZMYND11, SUCLG2, LAMB1, UBE2K, MLLT6, ST13, MRPL54, PTPRK, CCDC62, POGLUT1, TTL, OGFOD3, ABHD14A-ACY1, RIC8A, CAMK2N1, TMEM164, PLSCR1, CARM1, BAZ1A, AURKB, NOG
